Imiquimod (maleate)_LOX-IMVI
Homo sapiens, Harmonizome dataset Tahoe Therapeutics Tahoe 100M Perturbation Atlas

Imiquimod (maleate) perturbation in LOX-IMVI cell line (Tahoe Therapeutics)

Set type: drug perturbation
Association: gene-drug perturbation associations by differential expression of gene following drug perturbation
Measurement: gene expression by RNA-seq

Increased expression (100):
- CD109 (CD109 molecule)
- GBE1 (1,4-alpha-glucan branching enzyme 1)
- FNDC3B (fibronectin type III domain containing 3B)
- GPC6 (glypican 6)
- ZNF292 (zinc finger protein 292)
- ERO1A (endoplasmic reticulum oxidoreductase 1 alpha)
- EPB41L2 (erythrocyte membrane protein band 4.1 like 2)
- MSN (moesin)
- UBR5 (ubiquitin protein ligase E3 component n-recognin 5)
- EEF1A1 (eukaryotic translation elongation factor 1 alpha 1)
- PDE4D (phosphodiesterase 4D)
- HELZ (helicase with zinc finger)
- RPL21 (ribosomal protein L21)
- GLS2 (glutaminase 2)
- TOP2A (DNA topoisomerase II alpha)
- NUP58 (nucleoporin 58)
- ADAM9 (ADAM metallopeptidase domain 9)
- RPL3 (ribosomal protein L3)
- SLC2A3 (solute carrier family 2 member 3)
- NCKAP1 (NCK associated protein 1)
- NPM1 (nucleophosmin 1)
- ATP13A3 (ATPase 13A3)
- QKI (QKI, KH domain containing RNA binding)
- CDK19 (cyclin dependent kinase 19)
- SLC8A1 (solute carrier family 8 member A1)
- RNF145 (ring finger protein 145)
- CDC73 (cell division cycle 73)
- HIVEP2 (HIVEP zinc finger 2)
- TANC2 (tetratricopeptide repeat, ankyrin repeat and coiled-coil containing 2)
- P4HA1 (prolyl 4-hydroxylase subunit alpha 1)
- TSC22D2 (TSC22 domain family member 2)
- DYRK1A (dual specificity tyrosine phosphorylation regulated kinase 1A)
- TPM3 (tropomyosin 3)
- UBA6 (ubiquitin like modifier activating enzyme 6)
- NLGN1 (neuroligin 1)
- TFG (trafficking from ER to golgi regulator)
- DDAH1 (dimethylarginine dimethylaminohydrolase 1)
- SETD5 (SET domain containing 5)
- FRMD6 (FERM domain containing 6)
- UAP1 (UDP-N-acetylglucosamine pyrophosphorylase 1)
- WAC (WW domain containing adaptor with coiled-coil)
- PICALM (phosphatidylinositol binding clathrin assembly protein)
- EYA1 (EYA transcriptional coactivator and phosphatase 1)
- MYOF (myoferlin)
- CPEB2 (cytoplasmic polyadenylation element binding protein 2)
- CNOT1 (CCR4-NOT transcription complex subunit 1)
- PBX3 (PBX homeobox 3)
- YAP1 (Yes1 associated transcriptional regulator)
- RBPJ (recombination signal binding protein for immunoglobulin kappa J region)
- KMT2E (lysine methyltransferase 2E (inactive))
- RARB (retinoic acid receptor beta)
- CORO1C (coronin 1C)
- SMAD3 (SMAD family member 3)
- PLK2 (polo like kinase 2)
- RAB8B (RAB8B, member RAS oncogene family)
- MYO1B (myosin IB)
- HILPDA (hypoxia inducible lipid droplet associated)
- ARID2 (AT-rich interaction domain 2)
- KDM6A (lysine demethylase 6A)
- ATP2B1 (ATPase plasma membrane Ca2+ transporting 1)
- MALT1 (MALT1 paracaspase)
- SCAF4 (SR-related CTD associated factor 4)
- H1-0 (H1.0 linker histone)
- CUL3 (cullin 3)
- MXI1 (MAX interactor 1, dimerization protein)
- CASC3 (CASC3 exon junction complex subunit)
- CCNL1 (cyclin L1)
- APLP2 (amyloid beta precursor like protein 2)
- PUM2 (pumilio RNA binding family member 2)
- USP12 (ubiquitin specific peptidase 12)
- ACTR3 (actin related protein 3)
- CHD1L (chromodomain helicase DNA binding protein 1 like)
- PEAK1 (pseudopodium enriched atypical kinase 1)
- PDS5B (PDS5 cohesin associated factor B)
- MIER1 (MIER1 transcriptional regulator)
- SSBP2 (single stranded DNA binding protein 2)
- TSC22D1 (TSC22 domain family member 1)
- SBF2 (SET binding factor 2)
- CRIM1 (cysteine rich transmembrane BMP regulator 1)
- RYK (receptor like tyrosine kinase)
- ABL1 (ABL proto-oncogene 1, non-receptor tyrosine kinase)
- CITED2 (Cbp/p300 interacting transactivator with ED-rich tail 2)
- CKAP5 (cytoskeleton associated protein 5)
- HSP90AB1 (heat shock protein 90 alpha family class B member 1)
- ETNK1 (ethanolamine kinase 1)
- DDIT4 (DNA damage inducible transcript 4)
- NOCT (nocturnin)
- GPCPD1 (glycerophosphocholine phosphodiesterase 1)
- PCMTD1 (protein-L-isoaspartate (D-aspartate) O-methyltransferase domain containing 1)
- INTS6 (integrator complex subunit 6)
- COPA (coat protein complex I subunit alpha)
- TENT4A (terminal nucleotidyltransferase 4A)
- LOXL2 (lysyl oxidase like 2)
- LPP (LIM domain containing preferred translocation partner in lipoma)
- PPP1CB (protein phosphatase 1 catalytic subunit beta)
- ROBO1 (roundabout guidance receptor 1)
- INSIG2 (insulin induced gene 2)
- SUCO (SUN domain containing ossification factor)
- MIDEAS (mitotic deacetylase associated SANT domain protein)
- MMP12 (matrix metallopeptidase 12)

Decreased expression (100):
VIM, RPS6, EXT1, TMSB10, AKAP12, TPT1, ACTG1, GAPDH, RPL35A, RPLP1, MT2A, RPL23, NAP1L1, PTMA, ADAMTS6, CAVIN1, PRKG1, RPL12, FTL, RPS19, SAMD3, RPS8, SRGAP1, PLEKHA5, KPNB1,
ENKUR, PABPC1, SDCCAG8, AHNAK, EIF1, HSP90AA1, RPL37A, KIAA1549L, TPM4, LSAMP, RPL38, RPS24, SMURF2, CALD1, RPL34, TXNRD1, ABL2, RPLP2, DSCAM, WSB1, RPL31, RPS27A, ANK3, MAPKAP1, RPL8,
NTM, ASPH, RPL11, IGF2BP2, C2CD2, RPL36, RPS20, RPS13, PHACTR1, RPS12, PTPRG, PGK1, RPLP0, CFAP251, KIAA1217, ALCAM, ESM1, VDAC1, CD44, GNAS, RPL26, LIMS1, IFI16, RPL36A, DOCK4,
RPS29, RPL19, LIMCH1, KCNQ5, LOC112694756, RPL30, BMAL2, LIMA1, PRRC2C, RPS21, MAP3K20, RPS3, RPS4X, CALM1, ANTXR2, ANXA2, RPS14, EEF2, RBMS1, BTG1, CDH13, BZW1, IMMP2L, ARPC2, EIF5B
